Organism: Homo sapiens
Source: Enrichr library LINCS L1000 Chem Pert Consensus Sigs
Set type: genes differentially expressed after treatment with a drug or compound
Resource: https://maayanlab.cloud/sigcom-lincs/#/Download

Up-regulated or higher (246):
CRYBG1, RAB11FIP1, SCGB2A1, MT1G, JAM3, PLAT, HMGB2, IRF8, SLC2A1, CXADR, MRPS7, PRNP, HLA-B, MT1X, APOBEC3G, CD59, CD1D, PTTG1, CAPZB, ETFB, FOXE1, TNFRSF12A, LCK, MT1F, CACNG4,
LGALS1, TRAPPC6A, PPBP, ITGAM, AQP9, COTL1, KRT17, NES, HLF, NRGN, LYPD3, RIC8A, ATG3, GPRC5A, ENO2, RBBP8, ANXA6, SALL1, RRM1, ARMCX6, CITED1, FGFR1, NFATC3, PTPRZ1, CTSB,
ASPH, PSIP1, OLIG2, POSTN, NUP85, HOXB6, CRABP1, TIMP2, HCK, ALOX5AP, EVL, CAPG, CPM, PLP1, CHP2, MT1HL1, PTPN7, LSP1, POLE2, RFC2, MT1H, ADM, ACAT2, JCHAIN, HEY1,
IL1RN, CRABP2, TSPAN5, CA2, CORO1C, SERPINB2, IGFBP6, ARHGDIB, SH3BGRL, ITGB2, MALL, BST2, STK17A, CDC20, CEACAM1, APOD, KRT5, KRT14, ADORA2B, APLP2, GNA13, CDHR1, DBP, CCL2, NEFM,
CDK1, PCP4, HSD11B1, ATP6V0E2, SYNGR3, RUBCNL, FCER1A, KRT1, CHI3L1, BEX1, CALML3, PALLD, PRKCQ, MS4A1, COPS7A, TPSAB1, YME1L1, FOXD1, USP3, COL17A1, SORBS3, S100A8, CTSH, RND2, FGFBP1,
NAP1L4, CD151, RBPMS, LDOC1, CTSG, GM2A, UCP2, JPT2, RCAN1, NCF2, CRK, MXRA7, SCGB2A2, SP140L, LST1, VTCN1, KRT15, PIP, HOXC10, TMEM164, ATP8A2, CAMK1, RRAS2, IFI30, GNG4,
OLFM4, EIF5A, ASRGL1, TENT5C, HOXB2, PEX11A, CLDN8, LY6E, TAOK3, CXCL14, SMAD3, GPX1, SLC2A3, PKP1, JMJD6, TLK2, PF4, NETO2, G0S2, SPINK2, CLCA2, IGSF3, TPSB2, TSPYL5, HPRT1,
IL27RA, FABP5, PVALB, SH3TC1, CYP4B1, KIT, GABRP, ARMCX2, ARMCX3, EPB42, FCN1, VPS72, FGR, TAC1, SALL2, SLIT1, ALDH1A2, TCF7L1, NRIP3, IFNGR2, MT1E, FSD1, PTPRN2, GGH, FABP7,
CLCA4, ETV1, VSNL1, NEFH, MAOB, AK4, RAI14, SPINK5, PRMT1, OLFM1, KCNQ1, NREP, TAGLN, HLA-DQB1, SCGB1D2, SERPINB9, PCDHGA3, TXNIP, FCGRT, DSC3, NTRK2, CD36, MX1, SLC47A1, SIRT3,
GLUL, SPRR1B, ADAM19, RASGRP1, LTF, SLC15A2, SNAP25, ALCAM, IRF7, RASA1, RBM34, KPNA2, CA12, CAMK2N1, PLIN2, ANPEP, ORM1, PUF60, ZMYM2, S100A9, EMP3

Down-regulated or lower (247):
ADAMTS1, MPZL1, PFDN4, TNFAIP2, POLR2I, FLOT1, ANKRD27, SOD2, BRD8, INSR, CDH6, DCN, MAGEA6, HLA-DQA1, GULP1, TBX2, TXNDC9, TSPAN8, GNAI1, ASPN, MUC5AC, SLC39A8, BPHL, ADGRF5, GPX2,
NPAS2, COQ8A, DUSP10, FUT8, UPK3B, VPS28, RGS5, DOCK4, SLC48A1, CLDN10, ALDH1A3, MAGEA3, SERPINA5, F3, MTA1, SORBS1, GALNT7, JUP, GDF15, TBCB, SNAI2, PODXL, FGL1, CLIC4, SLC38A2,
GAREM1, RELN, WDR7, CDC42BPB, TWIST1, HSPB8, SNX7, PLK2, DDR2, TOX3, COL15A1, EPCAM, AHNAK2, NNMT, LPIN1, COMT, GRIA2, FAM114A1, MLF1, FGG, PLXNB2, GMDS, PLS3, CFH, ZNF423,
MOXD1, EMX2, CHAC1, ZNF586, AGTR1, DFFB, SERINC3, LRP5, UQCRQ, TMOD1, OPTN, TSC22D2, PDE10A, MFAP5, ICA1, MUC16, OSBPL3, MAP7, ZDHHC11, MUC5B, FAP, OGN, AKR1C2, IGF1, VCAM1,
SHTN1, HSPA8, DEPTOR, PKD2, TDO2, SERPING1, RHOB, MLXIP, CERS2, GALNT14, DYNC2LI1, PWWP3A, GOT1, TFPI2, ZFYVE16, ANXA4, LCN2, MYRF, BPIFA1, RNF167, CFB, AHSA1, DFFA, SEMA3C, ST6GALNAC5,
CYB5R1, WFDC1, ENPEP, SGPP1, CDK5R1, ISOC1, RGS1, ZNF573, MEIS1, UBQLN2, CRISP3, STX1A, TSC22D1, SLC19A2, PCSK1, ID1, EPHA3, LUM, PAEP, AOPEP, PSD3, RAMP1, WASHC4, CXCL1, TMEM147,
RFNG, OLFML2B, COL14A1, MAN1A1, C7, GCH1, PDZRN3, COLEC11, APPBP2, TARDBP, ZNF302, ATP6V1D, ABCC4, RPS6KA2, ASAP2, NCALD, LIMCH1, PAX8, PPP3CA, AKR1C1, HGF, CLGN, WT1, EPYC, PLPP1,
ECM2, TTC28, ITGB1BP1, EDN1, DNAJC12, FILIP1L, SSPN, LARP6, TMEM59, MEX3D, NMRK1, CCNE1, SFRP4, CEBPB, ZDHHC6, GUCY1A1, PDGFRA, PLA2G2A, UGT2B28, CALD1, PSCA, PLSCR4, PSAT1, CD34, SEMA5A,
SPINK1, ABCA8, TFF1, SLIT2, ACVR1, MID1IP1, POPDC3, MTF2, SLK, SLPI, PXMP2, PLPP2, SULF1, ADGRG6, NQO2, MAFB, KIAA0753, CPT1A, SMARCD2, QPCT, EML1, F5, S100P, TNFRSF11B, DST,
CCNG1, SATB2, XBP1, RHOBTB1, PLN, CEMIP, SLC35E2B, KLHL24, MPDZ, IRS2, P2RY13, MSLN, ECT2, PRUNE2, IL1R1, UPK1B, NUP43, SLC12A2, CXCL5, AKR1B1, ARHGAP29, ADIRF

Gene list: SR-147778
